# Wild Mir-155 Flt3-Itd Mv4-11 GSE71541 1

Organism: Homo sapiens
Source: Enrichr library RNAseq Automatic GEO Signatures Human
Set type: genes differentially expressed between conditions of a GEO RNA-seq study

Up-regulated or higher (250):
PLPP5, CDKL1, CD83, BTN3A1, ITGA6, OSCAR, ERN1, RTN4, GPR85, IER3, GMPPB, CLIC4, ISG15, SAMD9, TNKS, GARS1, AGAP9, BMPR2, AFF4, HSPA5, SCYL2, MAP1LC3B, STAT1, AXL, ZNF432,
CX3CR1, OSBP, EIF2AK2, SLC7A11, VAMP4, RBCK1, SPATA13, MIA3, NRP1, ACSL1, MEF2A, ADGRE4P, TATDN2P3, TUBE1, LYSMD3, FICD, CLEC10A, LOC102723475, LRRC2, HDAC9, SLC25A25, NFE2L1, P2RX4, KDM7A, MMP19,
ARID4B, PI4K2A, RNF213, CKAP4, BCAT1, NCOA7, DHX58, PSAT1, SELENOS, AFDN, TNFSF10, CTNS, DGKH, ADGRL3, SLC38A2, DDIT3, IRF7, RIN2, GBP2, CTSH, ARHGEF3, MCEMP1, CDC42EP3, RAB5A, GOT1,
PAG1, OLAH, N4BP1, TMEM154, CEBPB, JUN, AAK1, B3GNT5, MAML2, INSR, INHBE, LRP12, HSPA13, ATOSA, HMOX1, SEC24D, TREM2, GDF15, HYOU1, PARP9, RNASEL, ZNFX1, IFIT3, LMAN1, MLXIPL,
SLFN11, SLC3A2, RNF185, HERPUD1, OASL, FTH1, IL2RA, ERBIN, FYN, MX2, RP11-468E2.4, P2RX7, BIRC3, SAT1, SDC2, MINDY2, IFIH1, GBP5, AHCYL1, VWA5A, CCPG1, NFKB2, XPOT, CPEB4, RBM43,
FNDC3A, KLF9, TANK, CMPK2, SH3RF3, PARP14, NIBAN1, SKIL, STAT2, TMED5, ZFYVE16, UGDH, UPB1, LPO, INTS6, GOLGA2, GMPPA, OSBPL8, DNAJC3, CBX4, ALPK1, PLSCR1, AP4E1, UNC5B, GABARAPL1,
TMEM41B, ACAD11, CECR2, SQSTM1, AZI2, WARS1, OPTN, SEC24A, RIGI, ANGPT1, EIF5, RIOK3, RHOQ, DDX60L, RANBP9, TRAM1, ALDH1L2, NAMPT, ZCCHC7, FNDC3B, PPP1R15A, HAPSTR1, ADAM17, GTPBP2, CEBPG,
PDLIM7, FADS3, TRAK2, MYBPH, ARRDC3, CHI3L1, XAF1, IBTK, PDGFA, SYTL1, MTHFD2, GADD45B, USP18, SESN2, RPS6KC1, MX1, PECR, CHMP5, APOL6, SPTBN1, FNIP1, XRN1, COG3, DTX3L, LIMS1,
PTPN3, PDCD6IPP2, HIP1, ARMCX3, SP100, CYP19A1, KIFC3, GOLGB1, PCK2, ARL4A, SH3GLB1, TRIM25, SLC22A15, GFPT1, IFI16, USP2, SLFN5, SAMD9L, ZNF697, DNAJB9, SH3TC1, OAS2, TENM4, PPM1K, CD164,
WIPI1, TP53BP1, ZC3H12C, AHRR, SIAH2, PLXDC2, MXD1, IRF9, IFIT1, LRRFIP2, CTSB, TMEM39A, CCRL2, ARFGAP3, TRPM8, GRB10, PGM3, ASNS, PTGER4, ASS1, ARCN1, HELZ2, KSR1, NSMAF, AKR1C8

Down-regulated or lower (250):
ADGRA3, ADISSP, AKAP1, AKT1, AKT3, ALDH4A1, ANKLE1, APEH, APLP2, B3GNT7, B4GALT2, BLTP2, BRAT1, BRI3BP, C19orf48P, CAD, CALM3, CBX2, CCAR2, CCNE1, CD180, CDC25A, CDCA7, CENPM, CENPT,
CERK, CERKL, CES1, CFL1, CH17-472G23.4, CHLSN, CHML, CIDEB, CLEC11A, CLTCL1, CNN2, COLGALT1, CORO1A, CPSF1, CPT1A, CST3, CTB-133G6.1, CXCR4, CYBA, DAXX, DDX11, DENND1B, DEPTOR, DGKZ, DHX37,
DPP7, DTX4, EHMT2, ERI3, EXOSC5, F13A1, FAM216A, FAM86C2P, FANCG, FASTKD4, FBL, FBP1, FES, FGL2, FKBP4, FNBP1, GATD1, GCAT, GCDH, GCN1, GCNT1, GEMIN5, GINS2, GMPS, GPR160,
GPX1, GRAMD4, GRIP1, GRN, GSTK1, GSTP1, H2AX, H3-3A, HAL, HDGF, HLA-DRA, HPDL, HS6ST1, IFRD2, IGFBP4, IKZF1, IMPA2, INCENP, IPO4, IRF4, ITGA4, JADE2, JPT2, JRK, KBTBD11,
KCNAB2, KCNE5, KCNK10, KIAA0930, KIF17, KIT, LETM1, LIG1, LRP3, LRPAP1, LYZ, MAN2B1, MAP4K1, MAT2A, MAZ, MBD3, MCM2, MCM3, MCM4, MCM5, MDH2, MDN1, METTL26, MFNG, MPEG1,
MRPS2, MS4A3, MS4A6A, MTHFD1, MYC, NASP, NDUFB10, NDUFV1, NKD2, NME4, NOC2L, NOL6, NOLC1, NOP2, NOP56, NR2C2AP, NUP210, OFD1, OTULINL, P2RY2, P2RY6, PALD1, PATZ1, PCYOX1L, PDE4DIP,
PFAS, PHB1, PIK3R5, PLAC8, PLD4, PLXNC1, POLE, POLE2, POLE3, POLR1A, POLR1B, POLR3H, PPAN, PPIF, PPP1CA, PPP5C, PPRC1, PRMT7, PYCR3, QTRT2, RASGRP2, RASSF2, RCSD1, RECQL4, REPIN1,
RFC3, RHOU, RNASE2, RPA1, RPS6KA4, RPUSD1, RRP1, RRP7A, RRP9, SACK1D, SAMHD1, SAPCD2, SCAP, SCLY, SELPLG, SEPTIN6, SERPINB8, SESN3, SIGLEC12, SIGMAR1, SIVA1, SKP2, SLC25A10, SLC25A11, SLC25A19,
SLC29A1, SLC35H1, SLC38A12, SMAD5, SORL1, SPECC1, SPIDR, SRRD, SRSF2, STMN1, SYNGR2, TAF4B, TBC1D14, TCOF1, TELO2, TGFBI, TGM5, THOP1, TIFAB, TIGD5, TLR2, TNPO2, TOMM40, TOMM6, TRIM28,
TRIM65, TRIP13, TRMT2A, TTC7A, TTN, TUBA4A, TUBB, TUBGCP5, TWNK, TYMS, U2AF2, UHRF1, UNG, USP5, VAMP8, VPS26B, WDR49, WEE1, ZC3H7B, ZNF480, ZNF512B, ZNF629, ZNF652, ZNF710, ZWINT

Study: GSE71541
